AB-07-AZ97_0.1uM
Homo sapiens, Harmonizome dataset NIBR DRUG-seq U2OS MoA Box Gene Expression Profiles

Dose=0.1uM, CB1R antagonist 1, Pyruvate Kinase Isozyme M2 (PKM2) Activators targeting PKM (Novartis, 2729560)

Link: https://pubchem.ncbi.nlm.nih.gov/compound/2729560
Set type: drug perturbation
Association: gene-drug perturbation associations by differential expression of gene following drug perturbation
Measurement: gene expression by RNA-seq

Increased expression (1):
- GPX4 (glutathione peroxidase 4)
